Organism: Homo sapiens
Source: Harmonizome dataset Carcinogenome Chemical Perturbation Carcinogenicity Signatures
Set type: small molecule perturbation
Association: gene-small molecule perturbation associations by differential expression of gene following small molecule perturbation
Measurement: gene expression by L1000 assay

Increased expression (118):
- FKBP14 (FKBP prolyl isomerase 14)
- TBX2 (T-box transcription factor 2)
- PKIG (cAMP-dependent protein kinase inhibitor gamma)
- LGMN (legumain)
- SPDEF (SAM pointed domain containing ETS transcription factor)
- CENPE (centromere protein E)
- GNA15 (G protein subunit alpha 15)
- ZMAT3 (zinc finger matrin-type 3)
- GPC1 (glypican 1)
- NUBPL (NUBP iron-sulfur cluster assembly factor, mitochondrial)
- CCDC102B (coiled-coil domain containing 102B)
- EVL (Enah/Vasp-like)
- TBPL1 (TATA-box binding protein like 1)
- PLEKHB2 (pleckstrin homology domain containing B2)
- PCYOX1 (prenylcysteine oxidase 1)
- SLC16A4 (solute carrier family 16 member 4)
- PLS3 (plastin 3)
- GPR137B (G protein-coupled receptor 137B)
- CHFR (checkpoint with forkhead and ring finger domains)
- LAMB1 (laminin subunit beta 1)
- SLC5A6 (solute carrier family 5 member 6)
- P2RY2 (purinergic receptor P2Y2)
- POMK (protein O-mannose kinase)
- SLC35A3 (solute carrier family 35 member A3)
- NADSYN1 (NAD synthetase 1)
- RAB23 (RAB23, member RAS oncogene family)
- FAM168B (family with sequence similarity 168 member B)
- HMGA2 (high mobility group AT-hook 2)
- MAP6D1 (MAP6 domain containing 1)
- TEX10 (testis expressed 10)
- APOA2 (apolipoprotein A2)
- DBF4 (DBF4-CDC7 kinase regulatory subunit)
- DDX42 (DEAD-box helicase 42)
- BTAF1 (B-TFIID TATA-box binding protein associated factor 1)
- PRKD3 (protein kinase D3)
- TGFBI (transforming growth factor beta induced)
- METTL8 (methyltransferase 8, tRNA N3-cytidine)
- NUP155 (nucleoporin 155)
- GLOD4 (glyoxalase domain containing 4)
- LRRC8E (leucine rich repeat containing 8 VRAC subunit E)
- TBC1D31 (TBC1 domain family member 31)
- OPA3 (outer mitochondrial membrane lipid metabolism regulator OPA3)
- LRRC17 (leucine rich repeat containing 17)
- MIDEAS (mitotic deacetylase associated SANT domain protein)
- TMEM131 (transmembrane protein 131)
- ETV6 (ETS variant transcription factor 6)
- TFB1M (transcription factor B1, mitochondrial)
- TASOR2 (transcription activation suppressor family member 2)
- SGSH (N-sulfoglucosamine sulfohydrolase)
- FLNB (filamin B)
- RPIA (ribose 5-phosphate isomerase A)
- CCNT1 (cyclin T1)
- SNTB2 (syntrophin beta 2)
- NUP85 (nucleoporin 85)
- TMF1 (TATA element modulatory factor 1)
- PGM3 (phosphoglucomutase 3)
- ZBTB11 (zinc finger and BTB domain containing 11)
- DNAJC10 (DnaJ heat shock protein family (Hsp40) member C10)
- SIAH2 (siah E3 ubiquitin protein ligase 2)
- TDG (thymine DNA glycosylase)
- PTPN3 (protein tyrosine phosphatase non-receptor type 3)
- HJURP (Holliday junction recognition protein)
- BNC2 (basonuclin zinc finger protein 2)
- VCAN (versican)
- TRIP12 (thyroid hormone receptor interactor 12)
- TAF1 (TATA-box binding protein associated factor 1)
- ITM2C (integral membrane protein 2C)
- ZNF652 (zinc finger protein 652)
- CTPS2 (CTP synthase 2)
- TNFAIP3 (TNF alpha induced protein 3)
- ATP6V1G1 (ATPase H+ transporting V1 subunit G1)
- TFDP1 (transcription factor Dp-1)
- PTH1R (parathyroid hormone 1 receptor)
- ANO1 (anoctamin 1)
- GCC2 (GRIP and coiled-coil domain containing 2)
- KDELR3 (KDEL endoplasmic reticulum protein retention receptor 3)
- TDP1 (tyrosyl-DNA phosphodiesterase 1)
- GTF2H3 (general transcription factor IIH subunit 3)
- RALGPS2 (Ral GEF with PH domain and SH3 binding motif 2)
- SEC16A (SEC16 homolog A, endoplasmic reticulum export factor)
- SLC31A1 (solute carrier family 31 member 1)
- BIRC2 (baculoviral IAP repeat containing 2)
- ASPA (aspartoacylase)
- CAPRIN2 (caprin family member 2)
- MEGF8 (multiple EGF like domains 8)
- NEIL3 (nei like DNA glycosylase 3)
- COL4A1 (collagen type IV alpha 1 chain)
- ANAPC5 (anaphase promoting complex subunit 5)
- RRP12 (ribosomal RNA processing 12 homolog)
- ADPGK (ADP dependent glucokinase)
- KHDC4 (KH domain containing 4, pre-mRNA splicing factor)
- PTPN1 (protein tyrosine phosphatase non-receptor type 1)
- SMPD4 (sphingomyelin phosphodiesterase 4)
- CASP6 (caspase 6)
- RANBP2 (RAN binding protein 2)
- ACSL1 (acyl-CoA synthetase long chain family member 1)
- JTB (jumping translocation breakpoint)
- ZNF551 (zinc finger protein 551)
- GDF7 (growth differentiation factor 7)
- IBTK (inhibitor of Bruton tyrosine kinase)
- TAOK3 (TAO kinase 3)
- CEP83 (centrosomal protein 83)
- SMG1 (SMG1 nonsense mediated mRNA decay associated PI3K related kinase)
- FAM169A (family with sequence similarity 169 member A)
- GTF3C1 (general transcription factor IIIC subunit 1)
- CENPU (centromere protein U)
- MAGED1 (MAGE family member D1)
- HMGN3 (high mobility group nucleosomal binding domain 3)
- SMTN (smoothelin)
- PTPRM (protein tyrosine phosphatase receptor type M)
- FBXO5 (F-box protein 5)
- FRK (fyn related Src family tyrosine kinase)
- SOSTDC1 (sclerostin domain containing 1)
- REV1 (REV1 DNA directed polymerase)
- TFPT (TCF3 fusion partner)
- HOMER1 (homer scaffold protein 1)
- CTSZ (cathepsin Z)
- SPINK4 (serine peptidase inhibitor Kazal type 4)

Decreased expression (177):
UFM1, CD58, TRAPPC3, G3BP1, SORBS3, TUBA4A, MRPS15, PACSIN2, MAT2B, MEAF6, FAIM, COL8A2, CEBPD, TSHZ2, TMEM209, H2BC5, TMEM35B, CLASRP, FAM13B, DNAJC7, MRPS31, QTRT1, NMNAT2, GOLPH3L, MAP7D1,
PFN1, WDR70, DDX6, PDIA3, ZNF768, CDX2, MRPL37, TAF15, SAP30L, ACP2, SDF2L1, TRIM39-RPP21, ZNF217, NTHL1, ZMYM4, DNAJC15, DGAT1, ERV3-1-ZNF117, HIRIP3, SPCS2, PRPF19, ZMYM1, GATAD2A, BTNL3, NDUFA13,
SLC25A24, WBP4, ZCCHC2, NDE1, ILK, AGO1, SF3A3, PSMB2, RFX2, ZMYM6, DPYD, B4GALT5, SUPT4H1, ACADS, PARM1, KCTD9, ANP32A, UBE2L6, INTS9, ADAT1, CAPN10, ENY2, ECEL1, SEMA6C, MED7,
THG1L, ERBB2, ELF2, MGA, AP3S1, N4BP2L1, TEX11, TAGLN2, HNRNPUL2, CHMP7, KRT33A, STIP1, CDKN2B, KLHL26, CDK5, TTC1, AIRIM, UBXN2B, ATP6V1B2, FUBP3, MAX, SPIN2B, NAA16, MEF2B, NAV2,
TTC33, STX17, ITGBL1, ZCCHC10, STXBP3, SNX2, TBKBP1, AZIN2, SAP30, CCND3, TIPRL, NXPE4, TFAP4, PARD6A, KLK1, ITGAM, GTF2H4, RTN3, CENPS-CORT, PRDM1, BAZ1B, ZXDC, PDLIM2, JCHAIN, STK32B,
RNPEPL1, RAD21, DDX27, DDX19B, SERPING1, CHMP5, LOC102724594, DHX16, ARAP3, MORC3, CNOT7, VAMP2, GIMAP4, PDE3A, TRMT112, ZNF219, TAF5L, SLC12A6, SIK2, GPATCH3, PNKP, TOPBP1, GAL3ST4, MGAT4B, H2AC7,
CCNDBP1, RABL3, TCL1B, ICE2, HSD17B14, CMTR1, ARRB2, CCDC47, KRT31, ERH, KLHL12, WFS1, ARSA, CP, PIEZO1, H2AC19, PRSS21, KCTD17, FNDC8, CTC1, RPAP1, AGO3, OCA2, GIT1, INPP5B,
RBM22, IFIT5

Gene list: CRCGN015_MCF10A.TP53.M_24H:E19
n,n??=-diacetylbenzidine 102.27 um perturbation at 24 h in MCF10A.TP53.M (Carcinogenome)
